CPC012 A375 6H-BRD-K41429297-10.0
Homo sapiens, Enrichr library LINCS L1000 Chem Pert

Set type: genes differentially expressed after treatment with a drug or compound
Resource: https://clue.io/

Up-regulated or higher (25):
GRID2, RREB1, FBXO9, ARHGAP35, MNAT1, NRG1, PTK2B, REEP4, ADH5, DR1, RPA1, PPP1R14B, MRPL15, CEP104, PKLR, SOX11, ASRGL1, C2CD5, WNT7A, IGFBP1, WSB2, NPEPL1, CYP51A1, AP2S1, CYP2W1

Down-regulated or lower (2):
- CLTB (clathrin light chain B)
- MMP2 (matrix metallopeptidase 2)
